Organism: Homo sapiens
Source: Enrichr library LINCS L1000 CRISPR KO Consensus Sigs
Set type: genes differentially expressed after knockdown, knockout, mutation or overexpression of the named gene
Resource: https://maayanlab.cloud/sigcom-lincs/#/Download

Up-regulated or higher (243):
ABCA4, ACAT2, ACSL4, ADA2, ADI1, ADORA2B, AKAP12, AKR1B10, ALCAM, ALDH3B1, ALOX5, ALOX5AP, ANXA1, ANXA11, ANXA3, AOC1, AQP3, ARHGEF3, ARMC1, ARMCX6, ATP6V0E1, ATP6V1H, B3GNT2, BAD, BBOX1,
BCAT1, BHLHE41, C1GALT1, C1QBP, CA2, CALB1, CAPG, CAPZA2, CASP1, CASP10, CASP2, CCDC28A, CCN2, CCNG2, CCR2, CD37, CD38, CD59, CGRRF1, CHL1, CHMP5, CHST15, CIAO3, CLDN7, CLIC5,
CLTB, CNN3, CNOT4, CRYAB, CRYBG1, CSGALNACT1, CSTA, CTNND1, CTSS, CXCL5, CYBB, CYP11A1, DEFA4, DEFB1, DEPTOR, DHCR24, DHRS9, DNAJB1, DNAJB9, DNAJC6, DNMT3A, DOK5, EFEMP1, EFNA1, EGFL6,
EIF1AY, EIF5A, ELANE, ELF3, F2RL1, FABP5, FABP7, FAM171A1, FCGBP, FCGRT, FDX1, FHIT, FLI1, FOLR1, FOXD1, FOXG1, GAS6, GCNT3, GGT1, GJA1, GLDC, GLOD4, GLS, GNG7, GPRC5B,
GSTK1, GSTM3, HBS1L, HDDC2, HLA-DOB, HLA-DQA1, HOXD1, HSPA6, HSPH1, ICAM2, IFI6, IFIT3, IFNGR1, IGLL1, IL15, IL18, IRF1, IRF2, ISG20, JCHAIN, JPT1, KCTD12, KLF2, KLK10, KLK5,
KLK7, KLK8, KRT15, KRT6A, KRT6B, KRT81, LACTB2, LCN2, LGALS4, LRIF1, LST1, LTF, LY96, MAL, MALL, MAMLD1, MARCKS, MEF2C, MICB, MME, MRPL15, MRPL18, MRPL49, MRPS12, MRPS16,
MT1E, MT1F, MT1G, MT1H, MT1HL1, MT1X, MT2A, MUC5AC, MZB1, NCF4, NECTIN3, NRN1, NSG1, NT5E, OLFML3, OSTF1, PARD3, PELI2, PERP, PI3, PLAAT3, PLAAT4, PLAC8, PLBD1, PLSCR1,
PNMA2, PON3, POU2AF1, PPP2R2A, PPP2R2B, PSD3, PSMB6, PTGDR, PTX3, PUF60, RAI14, RALB, RBM47, RBMS1, REEP5, RELB, RNF167, S100A7, S100A8, S100A9, SC5D, SCPEP1, SDC1, SELENOP, SELENOT,
SELPLG, SLC4A4, SLPI, SMAGP, SPRR1B, SPTBN1, SRBD1, SST, STMN2, SULT1C2, SUMO3, SUPV3L1, SYNGR3, TACSTD2, TCEA1, TFPI, THY1, TM4SF1, TMEM126B, TMEM45A, TMEM59, TMEM70, TNFAIP2, TNFAIP8, TNFRSF17,
TNFSF10, TNFSF13, TOMM22, TPD52L1, TPK1, TREM2, TRIM16, TRIM29, UBE2G1, UCHL1, UCP2, UGT2B28, UPP1, VCAM1, VSIG4, VTCN1, YWHAE, YWHAH

Down-regulated or lower (244):
A2M, ABCA1, ABCA5, ABCC10, ABCG1, ACKR1, ACSL1, ACSL5, ACTA2, ACTG2, ADIRF, AGR2, AGT, ALDH1A2, ANP32E, AOC3, APOA2, APOC3, APOD, APOLD1, ARGLU1, ASB13, ATG4B, ATP1A2, ATP2A2,
ATP8A1, ATP9A, BEX3, BMPR1A, BRD2, BTAF1, CADM1, CBX6, CCL19, CD36, CDS1, CENPF, CEP350, CHD9, CHN2, CHP1, CKB, CNN1, COG2, COL15A1, COL16A1, COL1A2, COL4A5, COL6A3, COL7A1,
CSAD, CST1, CUX1, CXCL9, CYB5R2, DACH1, DEGS1, DEK, DES, DLC1, DNM1L, DUSP3, EDNRA, EGR2, EIF4G1, EPCAM, ESRP2, EXPH5, FADS2, FASN, FBLN1, FBXW2, FN1, FNBP1, FOXF1,
FUBP1, FUS, FYCO1, GAPDH, GGA1, GOLGA8A, GPR161, GREB1, GREM1, GZMB, HECTD4, HNRNPA1, HNRNPA3, HNRNPH3, HOXC10, HSPB8, ID1, INPP4B, INPP5A, INPP5F, JARID2, KANK2, KIF14, KIF20A, KIF5B,
KLC1, KLF9, KMT5B, KPNB1, LGALS1, LONP2, LPXN, LTBP1, LUC7L3, LUM, MACF1, MAF, MAN1A2, MAOB, MAP3K6, MAPK6, MAVS, MED13L, MEIS1, MFAP4, MGP, MICAL2, MIF, MITF, MLPH,
MMP19, MPZL2, MTA1, MYH11, N4BP2L2, NAV2, NBPF10, NEBL, NES, NFATC3, NFKBIE, NOTCH2NLA, NPIPA1, NQO2, NR2F1, NR2F2, NR4A1, NUCKS1, NVL, OSR2, PBX1, PCGF2, PCOLCE, PDIA3, PDZRN3,
PHACTR2, PHKA2, PIP, PITPNC1, PLA2G7, PLCB1, PLCB4, PLIN2, PLN, POLG2, PRDX2, PROM1, PRSS21, PTK2, PTPN11, PURA, RAB25, RAD23B, RALGAPA1, RGS13, RGS5, ROBO1, RPL10, RSRP1, RUFY2,
RUFY3, SEMA3C, SERPINA1, SERPINF1, SETD5, SETD6, SFRP1, SFXN3, SIDT2, SLC16A6, SLC24A3, SLC26A2, SLC39A6, SLCO4A1, SNX1, SOBP, SORBS1, SORD, SPARC, SPG7, SPOCK1, SPON2, SPRY2, SRPK1, SRSF1,
STK26, SVIL, SYCP2, SYNM, TATDN2, TBC1D16, TBC1D30, TBC1D8, TBL1X, TBX3, TEAD3, TFRC, TGM2, TIA1, TIMP3, TM9SF3, TMEM204, TNC, TNS1, TOB1, TOB2, TOX3, TRPS1, TSEN2, TUBA1A,
TULP3, UPF3A, USP48, USP7, UTP14A, VEGFA, VPS13C, VWF, WFDC1, WNT5A, ZDHHC17, ZDHHC6, ZFP36L1, ZMIZ1, ZMYND8, ZNF160, ZNF331, ZNF516, ZNF638

Set: ZNF276
